mebendazole
Homo sapiens, DSigDB

Evidence: expression signature from Connectivity Map microarrays

Down in HL60 cells (150):
SERPINB10 TUBB LAMP5 TRIM14 MAT2A ANAPC1 DLAT PUM3 RCL1 AIMP2 FLT3 TERT KIAA0930 SUPV3L1 CEP70 HSPA8 ODC1 HK2 DNAJB1 PALM2AKAP2 ERLIN1 IRAG2 FARSA RRS1 PNO1
HILPDA DNAJC12 PWP2 TUBB3 DKC1 FXN WDR3 SRM MRPL24 DDX10 NOP16 LARP4 HSPA4 IDH3A SLC25A32 CXCR4 EIF2B3 BCL2 SMYD3 WDR12 TENT5A NAT10 AKAP1 MRPS17 UTP25
SNORD14C CHST12 LGR4 SEH1L NR2F2 NOLC1 TWNK UTP20 PALS2 MYC PFKM AHSA1 CLTCL1 URI1 TIMM8B FAM216A IRF8 GCSH ADGRA3 PFDN6 DDX18 PRPS1 SNORA56 UBE2J1 BAG2
PDCD11 GPD1L CTSG NEFH PNPO SETMAR CCDC86 DLEU1 PLA2G4A NUFIP1 CA2 DCPS METTL8 TSEN2 FKBP4 SNORD14D EMG1 EBNA1BP2 PSTPIP2 HIBCH URB2 HSPH1 PUS7 TTC27 NOL8
IFT57 MYBBP1A NARS2 ENTPD1-AS1 BCL11A HEATR1 HSPA1B KCNN2 EXOSC7 TUBA4A MIR664B SLC29A2 SLIRP CCR2 RPP40 SLC5A6 PRTN3 UBIAD1 SLC29A1 SLC27A2 NREP P2RY2 PTGER4 MS4A6A HSPA1A
RIOX2 UMPS SSB LOC730268 GSPT1 MMACHC NOC3L EIF5B PES1 FUT4 P2RY6 ISOC2 PSAT1 SLC16A1 PUS1 NOL6 SLC39A14 ABCE1 BDH1 NUP50 WDR77 TUBB4B PFAS RRP7A XPO4

Up in HL60 cells (346):
ACOT9, ACTG1P4, ACVR1, ADAM8, ADAP1, ADGRE2, AMY1A, AMY1B, AMY1C, AMY2A, AMY2B, ANXA1, ANXA2, AP1S2, APAF1, APOBR, APOLD1, AQP9, ARAP1, ARFGAP3, ARHGEF40, ARL4C, ARRB2, ASF1B, ATG2A,
ATM, ATXN1, AXL, B4GALT1, BCL2A1, BCL3, BCL6, BHLHE40, BIN2, BNIP3L, BTG1, BTG2, C3AR1, CALHM2, CALM1, CALM2, CALM3, CAPN2, CASP7, CCL2, CCL20, CCND3, CCNE2, CCNG2, CCPG1,
CD14, CD300A, CD44, CD55, CD58, CD83, CD86, CDK14, CDK19, CDKN1A, CEBPB, CENPE, CEP72, CFLAR, CHST2, CKAP4, CLDND1, CLEC2B, CLEC5A, CREBL2, CTDSP2, CTSB, CXCL2, CXCL8, CYLD,
CYTH1, CYTH2, CYTH4, CYTIP, DDB2, DDIT4, DENND5A, DNAAF4-CCPG1, DNAJB12, DOCK4, DPY19L4, DSE, DUSP10, DUSP2, DUSP4, DUSP6, DYNLT1, EFHD2, EGR1, EHBP1L1, ELK3, EMP1, EMP3, FAM111A, FAM13B,
FCER1G, FCGR2A, FGR, FLNA, FLOT1, FLRT2, FMNL1, FOS, FOXN3, FPR1, FTH1, FTH1P5, G0S2, GABARAPL1, GABARAPL3, GALC, GAS7, GBP2, GLIPR1, GNA15, GNG11, GNLY, GPR137B, GPR183, GPSM3,
GSAP, H2BC12, H2BC12L, HBEGF, HBP1, HECA, HERPUD1, HGSNAT, HIVEP1, HLA-E, HNRNPD, ICAM1, ID2, ID2B, IER2, IER3, IER5, IFFO1, IFNGR2, IFRD1, IL10RA, IL10RB, IL1B, IL1R1, IL1R2,
IL1RN, IL2RG, IL4R, IL6ST, ILK, INAVA, IPO9, IQGAP1, IRGQ, JAG1, JOSD1, JUNB, KCNN4, KCTD7, KHNYN, KIFBP, KLF10, KLF13, KLF6, KLF7, KRCC1, KYNU, LAMB3, LASP1, LAT,
LCP2, LGALS1, LILRA2, LIMD2, LITAF, LOC100506718, LOC100996792, LOC441155, LPP, LPXN, LRP10, LTB, LYN, MAFB, MAFF, MALT1, MAP1LC3B, MAP2K1, MAP2K3, MARF1, MCL1, MCTP1, ME1, MICAL2, MKI67,
MMP9, MPG, MT1F, MTMR11, NAB1, NAMPT, NCF2, NCOA2, NCOA3, NDE1, NEMP1, NFAT5, NFATC1, NFKB2, NFKBIA, NFKBIE, NINJ1, NR4A2, NRP1, PADI4, PCNX1, PDE4A, PDE4B, PDGFA, PDLIM7,
PEA15, PECAM1, PELI2, PGS1, PHC2, PHF1, PHF21A, PINK1, PLAUR, PLEC, PLEKHO1, PLEKHO2, PLP2, PLPP1, PLSCR1, PLXNB2, PPARD, PPP1R16B, PPP3CB, PRMT2IP, PTBP3, PTGS1, PTGS2, PTK2, PTPRC,
PTPRE, PTX3, RAB31, RABGEF1, RAPGEF2, RASA2, RASSF2, RBM38, RBM47, REL, RELB, RESF1, RGCC, RGS1, RGS16, RGS2, RHOC, RIN3, RIT1, RPL28, RPL31, RPS6KA1, RUNX3, RXRA, S100A10,
SAMSN1, SASH3, SAT1, SDC2, SDC4, SEC14L1, SEL1L3, SERINC1, SERPINB1, SGK1, SH2B3, SH3BP5, SH3GLB1, SIGLEC7, SIPA1L1, SKIL, SLA, SLC20A1, SLC2A14, SLC2A3, SLC7A7, SMIM7, SMOX, SP140L, SPP1,
SQSTM1, SSH1, ST3GAL1, STK24, STX3, SUSD6, TANK, TCF7L2, TES, TFE3, TGFB1, TGFBR2, THBS1, THEMIS2, TIMP1, TLE3, TMEM158, TNF, TNFAIP2, TNFAIP3, TNFAIP6, TNFRSF10B, TNFRSF1B, TPM4, TRAC,
TRAF3IP3, TRAJ17, TRAV20, TREM1, TRIB1, TRIB2, TRIM38, TRIOBP, TSC22D3, TYK2, WDFY3, WDR45, WIPF1, YME1L1, YPEL5, ZC3H11A, ZC3H12A, ZCCHC24, ZFP36, ZMIZ1, ZYX

Down in MCF7 cells (5):
SRSF10, FBXO3, RBM4B, BCLAF1, ID2

Up in MCF7 cells (40):
RASSF1 MAFF KLF6 ATF3 TNFRSF21 ATXN1 ISG20 SMOX BHLHE40 CHAC1 CEMIP CYP26A1 ETS2 GDF15 FOSL1 DHRS3 CRISPLD2 TGFBI NAV2 DUSP4 TSFM EIF2S2 PSME4 DDIT3 SEMA3B
FAM30A AREG PMAIP1 DDIT4 MGLL IER3 TRIB3 RSL1D1 EGR1 ST3GAL1 ATG5 SLC7A11 SMIM7 LPIN1 PHLDA1

Down in PC3 cells (15):
BCLAF1, CYP1B1, H2BC10, H2BC21, H2BC4, H2BC6, H2BC7, H2BC8, NCALD, PSIP1, SRSF10, TUBA4A, TUBB, TUBB3, TUBB4B

Up in PC3 cells (12):
- CXCL2 (C-X-C motif chemokine ligand 2)
- CXCL8 (C-X-C motif chemokine ligand 8)
- DDIT3 (DNA damage inducible transcript 3)
- DDIT4 (DNA damage inducible transcript 4)
- DUSP1 (dual specificity phosphatase 1)
- FST (follistatin)
- IL33R (interleukin 33 receptor)
- IL6 (interleukin 6)
- KRT34 (keratin 34)
- LOC100653049 (keratin, type I cuticular Ha4)
- NUPR1 (nuclear protein 1, transcriptional regulator)
- RGS4 (regulator of G protein signaling 4)
